# ESR1 knockdown 96h HT29

Organism: Homo sapiens
Source: Enrichr library L1000 Kinase and GPCR Perturbations
Set type: genes differentially expressed after knockdown, knockout, mutation or overexpression of the named gene
Resource: https://clue.io/

Up-regulated or higher (300):
HFE, GPR75, TLCD3A, LCOR, TMCO6, CACNA1I, SSTR1, LRP10, CCR4, WDR48, RPS15, NEU2, SLC26A1, EBP, BMP7, POLD4, RTRAF, MED31, NEUROD6, RASGRP2, GNRH2, RBFA, DCC, OR7C1, AIF1,
WHR1, CRHR2, TAS2R16, AMELY, RALA, ZKSCAN5, KLF15, H3C6, GCC1, SLC35B1, OCLM, LOC100287483, PCSK7, SPRED2, SKIC2, RINT1, PCGF1, STIMATE, BAG3, TMEM53, RPA4, SLC26A10P, ADAMTS13, PSG7, ERG28,
CFAP74, HCN4, CYTH4, PTPN6, LLPH, NUP214, OR7A17, SRSF8, ZSCAN32, LUZP4, PARP2, NSD3, MYCBP2, TAS2R4, HNF1A, ANAPC13, WNT6, MRTFA, NOX3, CD3E, INSIG1, H2BC11, LARGE1, LYRM4, TIAM2,
JPH2, YJU2B, MSH4, RPS2P45, MOS, TREX2, MTHFD2, CNKSR2, RPS20, HLA-DOA, GPR85, RPL7, LY6G6E, RAB27A, FKBP14, SH2D3C, JAK3, HTR7, CCR8, RARB, MYO3A, GUCA1B, ZNF440, TP53I11, CNOT4,
PAK1, RASA3, AGRP, FKBPL, TRBV10-2, PRMT2IP, COX7C, HR44, CPEB3, NDUFS4, RAB4B, CABP5, HTR1A, CD160, PRMT8, KIAA0087, DHX29, ZFR2, NUDT7, TMEM8B, LILRA1, DKFZP434A062, NHERF4, HOXA5, SRCAP,
IL3, LOC157562, IFNA10, KCNQ3, KAZALD1, POLL, ACTMAP, CASQ2, CD6, ALOXE3, LOC730227, RPL9, FSTL4, LCN1, RDH8, NPC1, SPPL2B, SCAND2P, IKZF1, IFNA2, MSL3, KLHL25, RPL35A, VRK3, KRT36,
EDN2, CHERP, TRHR, STAB2, RSF1, DIAPH3, POU6F1, RBM26, GRTP1, PAPPA2, MARCHF5, ACSL6, PRKCE, PTGIR, PRDM13, PPP1R3A, FMO6P, TFIP11, DOCK5, FETUB, GON4L, UBE2D3, TASL, ANKRD2, PARP4,
CASK, CCDC177, IFNA6, LGALS13, MAPKAPK5-AS1, PPBPP2, SMARCD2, MED18, ZSWIM1, ESR2, GRIN2B, SPINT3, PRDM10, KDM6B, ERICH1, KRT37, HMOX1, PLA2G6, RPS24, IL23A, NSDHL, PGAM1, ANKRD34C, MYH6, SRRM2,
COPB2, OR2F2, LILRA5, PROP1, KCNA3, RXRB, CNTLN, BAZ2B, DKFZP434C153, KLF12, NIPSNAP1, CYP2U1, DHDDS, RPL21, MC5R, ZMAT4, NPAP1, HRC, SLC6A5, KCNA4, TRAV8-3, OR2B2, STK10, ADGRE3, CBLB,
COPE, AOC2, MED8, UBE3B, TRAPPC3, MAP3K13, XCR1, CXCR1, STK38, KIAA1654, GRM6, CLN3, ITGB1BP2, RPS16, FN3K, IFNA16, PCMT1, OR1F2P, TCP10L, HOXC5, MC2R, SOX1, GNGT1, ULK4, NEUROD2,
PLEC, ADCY1, FCGR1A, NGDN, DDIT4, MYO7A, ZIC4, C14orf93, FOXD2, SPATA31F2P, FSHR, ANKLE2, GRM8, TUB, OR7C2, SMIM14, WDR59, GRAP2, SLC39A2, C5AR2, IL17A, GPX5, ADGRE5, MT4, SNAP25,
ATXN2, XYLB, RPS3A, TNNI3K, OR10H2, CCDC9, KRT33B, BTRC, IFNA7, GNAT1, YIPF1, SEC31B, STAP2, CACFD1, PIGL, MCF2, TACR3, MINDY1, ZNF274, RNF185, SEZ6L, PPCDC, SIRT4, COA4, BTN2A1

Down-regulated or lower (300):
ABCA11P, ABCD1, ACAT2, ADAM3A, ADAMTS8, ADCY10, ADRB1, AMH, ANKMY1, ANP32CP, API5, APPBP2, ARF3, ARMCX4, ARMH3, ARSD, ATAD3A, ATF1, ATP2B3, ATXN2L, AURKB, BAHD1, BAZ2A, BMP4, C1orf159,
CACTIN, CADM4, CAPN11, CASP3, CAT, CCDC70, CCNH, CDC25C, CDCA4, CELA2A, CELA2B, CEMP1, CENPM, CENPO, CHD2, CIITA, CLCN2, CNGB1, CPNE3, CPSF6, CRACDL, CRKL, CRYBA4, CRYGA, CSNK1G1,
CTRC, CYP2A13, DCLK2, DCTD, DCUN1D4, DDX28, DENND2D, DGCR8, DHFR, DKKL1, DNPEP, DRG2, DSCC1, E2F4, EBLN2, EEF1A1, EEF1G, EIF4G2, ELAC2, ELK4, ERAP1, ETV7, F2RL3, FBXL18, FBXW10B,
FNDC8, G3BP1, GABARAPL3, GABRG3, GALR1, GART, GATA2, GLOD4, GLP2R, GPR135, GPR161, GPR176, GPR63, GTSE1, H2AX, H2BC15, H4C4, H4C6, HEATR6, HEXA-AS1, HJURP, HNRNPU, HOXD13, HROB, HSD17B10,
HUWE1, HYDIN, IAPP, ICOSLG, IFRD2, INS, ISOC1, JHY, JPT2, KCNE5, KCNH1, KCNQ4, KDM3B, KDM5C, KIAA1549L, KIF18B, KIF20A, KIF2C, KIR3DX1, KLHL12, KLK15, KRT3, KRT83, LATS1, LFNG,
LGALS13, LHX5, LIMK1, LMO7, LMTK2, LOC100131298, LOC100294145, LOC100507164, LOC145678, LOXL1, LPCAT3, MAGEC2, MAP6D1, MAPK4, MAU2, MBL1P, MCM3, MIF, MMP16, MMP20, MSH6, MTMR8, MYBL2, MYOF, NDUFAF5,
NEIL3, NET1, NIPAL3, NPHP1, NPHP4, NPHS1, NPPC, NR6A1, NRF1, NUP160, NUP54, OR2J2, OSBPL7, OTOF, OTUD7B, PACS1, PARP1, PARVA, PBRM1, PCBD1, PCDHA3, PCDHB11, PCDHGA10, PCDHGA11, PCNX1,
PDE7B, PDGFB, PDX1, PFKL, PGP, PHF2, PIGQ, PKD1L1-AS1, PLPBP, PNLIP, PNLIPRP1, PNLIPRP2, POLD1, POLR2I, POMT2, POU3F3, POU6F2, PPM1D, PRDM16, PRDM9, PRKAA2, PRKAR2A, PRKN, PRO2964, PRPF31,
PWP2, PYGO1, RAB3GAP2, RAB40C, RAD51, RASGRF1, RBBP9, RBMXL2, RBPJL, RECQL4, RECQL5, REEP5, REG1CP, RFX3, RNF41, RPA1, RPL19, RPL23A, RPL30, RPL32, RPLP0, RPLP1, RPS13, RPS18, RPS4X,
RPS6KB1, RRP1, RUVBL1, SACM1L, SCCPDH, SCLY, SETD4, SFRP5, SIGLEC8, SLC13A3, SLC13A4, SLC14A2, SLC25A30, SLC30A4, SLC30A5, SMAD6, SMC4, SNTB2, SNX4, SOCS7, SPAM1, SPATA31C2, SPR, SRC, ST7L,
STK25, SYN3, SYT5, TACR1, TAS2R8, TBC1D29P, TBX1, TCFL5, TEF, TEX13A, TFAM, TIMELESS, TIMM10, TLL2, TLX3, TMEM115, TMEM50A, TNFRSF21, TNFSF18, TNP2, TNPO2, TONSL, TOP3A, TP73, TRAIP,
TRAPPC10, TRBC2, TRIM17, TRPC3, TUBD1, UBE2C, UBE3C, URB1, USP22, USP46, WIZ, WNT3, WRAP73, WSCD2, YIF1B, ZBTB7C, ZNF221, ZNF287, ZNF324B, ZNF484, ZNF549, ZNF613, ZNF639, ZNF821, ZNF839
